MPPED2
Homo sapiens, Harmonizome dataset LINCS L1000 CMAP CRISPR Knockout Consensus Signatures

metallophosphoesterase domain containing 2. This gene likely encodes a metallophosphoesterase. The encoded protein may play a role a brain development. Alternatively spliced transcript variants have been described. [provided by RefSeq, Feb 2009] (NCBI Entrez Gene Database, 744)

Link: https://ncbi.nlm.nih.gov/gene/744
Set type: gene perturbation
Association: gene-gene associations by differential expression of gene A following perturbation of gene B
Measurement: gene expression by L1000 assay

Increased expression (249):
ALDH1A3, HS2ST1, S100P, LCN2, APOD, STEAP1, RARRES1, CCL20, CHRDL1, S100A7, GLOD4, KYNU, CXCL1, MMP7, TSPAN8, SERPINB2, CXCL8, ACP3, CHAC1, MSMB, CAV2, MGP, CXCL5, CRYAB, COCH,
DES, IRS2, TNFAIP2, RNF167, KRT15, SORBS1, MYBPC1, TGM2, COL15A1, MT1M, MAGEA3, KLK11, CAV1, ACTA1, VEGFA, UBQLN2, KLK2, TPD52L1, KLK3, TCTA, BIRC3, MAL, ALDH1A2, SLC19A2, ASS1,
EIF1AY, ARG2, ALOX5, CFD, PRAME, TACSTD2, CES1, IRS1, OXA1L, HSPH1, KDM5D, PSAT1, CLDN1, CYP1B1, TSPYL5, KLK10, GABRP, CD93, NELL2, PDHX, LAMC2, HSPB8, YBX3, LY6D, RABGGTB,
DEFB1, NUDT9, TMEM135, RNASET2, KLK6, GPM6B, FOSL2, FOSB, STC1, ATF4, C14orf132, RRAGD, RARRES2, CEBPB, RPS4Y1, ATF3, SERPINF1, AKAP12, CKM, LAMB3, KLK13, SERPINA3, CSTB, LIMK2, OSR2,
S100A9, SMPX, KLK8, DIP2C, FXYD3, SOX10, KCNMB1, ADGRL2, CTH, GPC3, SVIL, JAK1, SLPI, GPRC5A, PAGE4, SYNM, IGFBP1, MAOB, INAVA, ATP1A2, SLC1A1, PDE4B, SRC, SNX10, MAFB,
LAMA4, BCL2L2, BMAL2, TUG1, TTN, DHRS2, PDZRN3, SCEL, CDCP1, WFDC2, PI3, SAV1, CNN1, ATP6V1E1, RTCA, GSTT1, IFRD1, BCHE, LRRC8B, RLN1, ACTG2, NID1, SMS, FGFR1, PACSIN2,
SPON2, EDNRB, COL9A2, SRPX, MT1G, MUC5B, AKR1B10, CSRP3, WWTR1, GATA6, CHI3L2, SCNN1A, ST13, MYRF, HSPA1A, TNNC2, SH3GLB1, ISLR, INHBE, LCP1, PTBP2, PRMT5, AOPEP, KMO, AKR1C2,
FERMT1, RRAGA, SEMA3B, CCK, ETV5, PLXNB2, B4GALT5, ANXA1, PRKCB, OLFML3, DHRS9, ST3GAL6, CCNB1IP1, VSNL1, RELN, KLHL41, TMPRSS2, GAS7, FOXC1, SLN, ALDH3A2, LRPPRC, ASCC1, TMEM100, TARBP1,
TNNC1, MYO1B, CD40, HSPE1, CTBS, PKNOX2, ERBB3, SELE, CSGALNACT1, TNIP1, FMOD, COBL, PIR, ARHGAP29, HSPA2, MT1X, FUT1, YWHAH, DDT, NID2, STAM, DHRS3, MYL2, CYP26B1, PPARG,
PCSK5, CNPY3, THSD7A, MKLN1, ARHGAP6, RRAD, FLRT3, MAGEA12, COL1A2, PTGES, NUPR1, KRT19, MTUS1, B4GALT6, CREB3L2, MAPK1, COQ8A, MYO5A, FGG, NEU1, FHOD3, DDX3Y, ALDH3A1, IGF2BP3

Decreased expression (248):
CXCL14, MAP7, GNAS, SSBP2, FIS1, CLU, TIMM22, ID1, JCHAIN, PTK2, CPA3, BASP1, ESR1, CDCA4, SPINK2, FGFR3, GALNT6, ZNF586, NPR3, PPBP, AMIGO2, GREM1, CLC, HMGCS2, MXRA7,
DACH1, DNAJA3, IFIT1, CD320, GRIA2, LY6E, FKBP11, AUTS2, TSPAN5, ADD3, IFITM1, TPSAB1, ZNF264, GNG11, BST2, SORL1, TENT5C, FBN2, SLC26A3, TXNDC9, SCGB2A2, IFI6, PHACTR2, LRRC17, RNASE1,
PUF60, CGA, DAB2, TXLNA, IRX5, ZNF160, TGFB1, PDGFD, ZNF652, CA2, EFNB2, ATP8B1, HOPX, ZBTB38, CRHBP, BAMBI, THBS1, SCGB1D2, TBC1D9B, RASA4, ADRA2A, NRGN, RSAD2, FBP1, LPAR1,
PLEKHF2, KCNJ15, CLIC2, TCF4, ECI2, PF4, LOX, LARS1, ITGBL1, SCGB2A1, NDFIP1, LOXL2, SELENOP, COX7B, TACC3, MB, TOB1, TMBIM4, P4HTM, AKR7A3, ZNF721, TNS3, MMP9, KIAA0319L, LRP2,
BEX3, IKBKE, GSTO1, PPA2, FAM30A, CDKN1B, PRR11, KLHDC2, PLS3, NAP1L4, ZNF587, TFF3, RAB32, PDGFRA, CXCL10, SNRPD2, ZNF611, TOX, MAB21L2, HLA-B, MLLT3, FSD1, SEL1L3, CLCA1, HOXB2,
KRT20, PDGFRL, ANPEP, SIRT3, IRF7, FBXW12, ATP5MF, NPIPB3, ZNF329, SCARB2, MANSC1, MECOM, ADAMDEC1, PLXNC1, CEBPA, PTP4A2, CHMP2A, HMGB2, TLE4, MEIS1, PFDN5, ZNF83, DNASE1L3, EFR3A, EMX2,
ZSCAN18, GGH, GSTA1, CHI3L1, CYTH1, CKS2, ZNF91, TRMT2B, THY1, NANOG, ALPK1, ARFGEF1, LGALS1, NNMT, PTGS2, IL7R, FOXF1, REEP1, PCK1, LSP1, IFI44L, MBOAT7, HTRA1, MSL2, PEG10,
TMT1A, IL16, ALPL, CLEC1B, TMEM204, HAUS2, ZNF665, ADAT1, SDC1, HNRNPL, LDOC1, CA12, AKR1C3, ELOB, UQCRQ, TMEM63A, ATP8A1, TM9SF3, PRG2, TXNIP, SIX1, AKR7A2, UBE2S, NINJ2, ABCC4,
PLAGL1, DOCK9, TSPAN13, C1orf56, TLE5, LIG1, F2R, PTPRCAP, EVA1B, SSR4, ID3, PRDX2, PPP2R2B, ASPN, HES1, CD52, INSIG1, PDIA3, JAG2, HBD, SPARC, CELP, COL10A1, IER2, FZD2,
MST1, HHEX, LRBA, TAOK1, ENPP2, ACSL5, TRPS1, GTF2H3, PTTG1, SLC37A4, VBP1, MYL1, DUT, RGS13, TECPR2, HOXB5, ABCA2, TNFRSF17, KLF2, SFXN3, HELLS, STK39, ISYNA1
